CPC018 SKB 24H-arp 101-10.0
Homo sapiens, Enrichr library LINCS L1000 Chem Pert

Set type: genes differentially expressed after treatment with a drug or compound
Resource: https://clue.io/

Up-regulated or higher (53):
COL1A1, FGA, PSMB8, ALDOB, BAHCC1, JPT2, STIMATE, GABRR2, NFKBIB, LEPR, ASS1, APBB2, MACF1, KAZN, TRAPPC3, CDHR1, AMZ2, OR2W1, MVB12B, PTK2B, RFX1, CBFA2T2, ADAMTS8, BNC2, KCNQ1,
GRN, AMT, NAXD, ABAT, ABCA1, FAM149B1, ART3, H2BC21, HTR3A, DERA, WWC2, DTL, SEC63, CEBPZ, MMP1, PLCE1, NKAPD1, FOXC2, SHTN1, GHR, LCN2, BPESC1, APC2, ATP2B1, CRTAP,
ASB4, DIPK2B, ATOSB

Down-regulated or lower (52):
- BABAM2 (BRISC and BRCA1 A complex member 2)
- HYOU1 (hypoxia up-regulated 1)
- CLEC4A (C-type lectin domain family 4 member A)
- ADA (adenosine deaminase)
- ABAT (4-aminobutyrate aminotransferase)
- CNOT8 (CCR4-NOT transcription complex subunit 8)
- CHIC2 (cysteine rich hydrophobic domain 2)
- DZIP1 (DAZ interacting zinc finger protein 1)
- PPP2R3C (protein phosphatase 2 regulatory subunit B''gamma)
- KCNJ5 (potassium inwardly rectifying channel subfamily J member 5)
- DHRS12 (dehydrogenase/reductase 12)
- KDM6A (lysine demethylase 6A)
- KLK2 (kallikrein related peptidase 2)
- CCDC40 (coiled-coil domain 40 molecular ruler complex subunit)
- NUP98 (nucleoporin 98 and 96 precursor)
- GPC1 (glypican 1)
- DPYD (dihydropyrimidine dehydrogenase)
- APRT (adenine phosphoribosyltransferase)
- CHRD (chordin)
- CEACAM5 (CEA cell adhesion molecule 5)
- CNOT3 (CCR4-NOT transcription complex subunit 3)
- ISG20 (interferon stimulated exonuclease gene 20)
- ADAMTS7 (ADAM metallopeptidase with thrombospondin type 1 motif 7)
- NCKAP1 (NCK associated protein 1)
- OTUB1 (OTU deubiquitinase, ubiquitin aldehyde binding 1)
- DCP1A (decapping mRNA 1A)
- ABCC8 (ATP binding cassette subfamily C member 8)
- CACNA1I (calcium voltage-gated channel subunit alpha1 I)
- ATP5MJ (ATP synthase membrane subunit j)
- ATF4 (activating transcription factor 4)
- NALF2 (NALCN channel auxiliary factor 2)
- TLK1 (tousled like kinase 1)
- CD7 (CD7 molecule)
- EPRS1 (glutamyl-prolyl-tRNA synthetase 1)
- AXIN1 (axin 1)
- CPNE6 (copine 6)
- ALDH4A1 (aldehyde dehydrogenase 4 family member A1)
- DUSP22 (dual specificity phosphatase 22)
- LSM5 (LSM5 homolog, U6 small nuclear RNA and mRNA degradation associated)
- CDH6 (cadherin 6)
- IFI44L (interferon induced protein 44 like)
- EXT1 (exostosin glycosyltransferase 1)
- BCLAF1 (BCL2 associated transcription factor 1)
- DYNC2LI1 (dynein cytoplasmic 2 light intermediate chain 1)
- AOX1 (aldehyde oxidase 1)
- CCDC25 (coiled-coil domain containing 25)
- TCF3 (transcription factor 3)
- ADO (2-aminoethanethiol dioxygenase)
- CCDC33 (coiled-coil domain containing 33)
- KIF5C (kinesin family member 5C)
- DNTTIP2 (deoxynucleotidyltransferase terminal interacting protein 2)
- CDH11 (cadherin 11)
